Organism: Homo sapiens
Source: Enrichr library LINCS L1000 Chem Pert
Set type: genes differentially expressed after treatment with a drug or compound
Resource: https://clue.io/

Up-regulated or higher (41):
- EDA (ectodysplasin A)
- ADCY9 (adenylate cyclase 9)
- BUB1 (BUB1 mitotic checkpoint serine/threonine kinase)
- EPHA3 (EPH receptor A3)
- ARID4B (AT-rich interaction domain 4B)
- RC3H2 (ring finger and CCCH-type domains 2)
- ERG28 (ergosterol biosynthesis 28 homolog)
- LGI1 (leucine rich glioma inactivated 1)
- AP1M2 (adaptor related protein complex 1 subunit mu 2)
- ALOX5AP (arachidonate 5-lipoxygenase activating protein)
- ARID5B (AT-rich interaction domain 5B)
- TNFRSF4 (TNF receptor superfamily member 4)
- ECEL1 (endothelin converting enzyme like 1)
- LAP3 (leucine aminopeptidase 3)
- AGL (amylo-alpha-1,6-glucosidase and 4-alpha-glucanotransferase)
- COPS7B (COP9 signalosome subunit 7B)
- CAPN10 (calpain 10)
- VCL (vinculin)
- GHRHR (growth hormone releasing hormone receptor)
- CEP57 (centrosomal protein 57)
- ADH5 (alcohol dehydrogenase 5 (class III), chi polypeptide)
- OR10J1 (olfactory receptor family 10 subfamily J member 1)
- CLN3 (CLN3 lysosomal/endosomal transmembrane protein, battenin)
- COPS8 (COP9 signalosome subunit 8)
- NRTN (neurturin)
- CEP85 (centrosomal protein 85)
- TRIM13 (tripartite motif containing 13)
- CDK10 (cyclin dependent kinase 10)
- GAPVD1 (GTPase activating protein and VPS9 domains 1)
- IGFBP1 (insulin like growth factor binding protein 1)
- CD40 (CD40 molecule)
- CFAP68 (cilia and flagella associated protein 68)
- CLIP1 (CAP-Gly domain containing linker protein 1)
- CYP1A2 (cytochrome P450 family 1 subfamily A member 2)
- PRKCI (protein kinase C iota)
- GLP2R (glucagon like peptide 2 receptor)
- ATF5 (activating transcription factor 5)
- EHBP1 (EH domain binding protein 1)
- CCDC30 (coiled-coil domain containing 30)
- NRSN2 (neurensin 2)
- BTBD2 (BTB domain containing 2)

Down-regulated or lower (25):
- DNTTIP2 (deoxynucleotidyltransferase terminal interacting protein 2)
- PTPN13 (protein tyrosine phosphatase non-receptor type 13)
- ABCA5 (ATP binding cassette subfamily A member 5)
- HADHA (hydroxyacyl-CoA dehydrogenase trifunctional multienzyme complex subunit alpha)
- HTR3A (5-hydroxytryptamine receptor 3A)
- BAHD1 (bromo adjacent homology domain containing 1)
- XBP1 (X-box binding protein 1)
- IVD (isovaleryl-CoA dehydrogenase)
- KCND3 (potassium voltage-gated channel subfamily D member 3)
- C6orf62 (chromosome 6 open reading frame 62)
- ADGRB1 (adhesion G protein-coupled receptor B1)
- HEY1 (hes related family bHLH transcription factor with YRPW motif 1)
- ZSCAN2 (zinc finger and SCAN domain containing 2)
- AAK1 (AP2 associated kinase 1)
- ALX3 (ALX homeobox 3)
- EIF4B (eukaryotic translation initiation factor 4B)
- CYP2A7 (cytochrome P450 family 2 subfamily A member 7)
- DHRS2 (dehydrogenase/reductase 2)
- CGA (glycoprotein hormones, alpha polypeptide)
- NFIB (nuclear factor I B)
- ABCA6 (ATP binding cassette subfamily A member 6)
- STX1A (syntaxin 1A)
- CENPN (centromere protein N)
- CDK7 (cyclin dependent kinase 7)
- AKAP13 (A-kinase anchoring protein 13)

Gene list: CPC017 A549 6H-dienestrol-10.0
